# E2F1 KD MOUSE GSE24594 CREEDSID GENE 473 UP

Organism: Mus musculus (genes given as human orthologs)
Source: ChEA3 benchmark signatures
Content: genes that go up after a single transcription factor is knocked out, knocked down or overexpressed (GEO study)

Genes (203):
ACOT1 ACTA1 ACTA2 ACTB ACTG1 ACTG2 AHSA1 ANAPC5 ANP32B APOE ARG1 ATE1 ATP1A2 ATP5MC3 ATXN10 BTG2 CALD1 CAPNS1 CCN1 CCN2 CCND1 CDC20 CDT1 CFDP1 CLK1
CNN3 COL2A1 COL3A1 COL5A1 COL6A2 COL9A1 COMP COPA COX4I1 CSN2 CSRP1 CSRP2 CSTF2T CTBP2 DAP3 DCN DDB1 DEPTOR DTD1 DUSP1 DYNLL2 ECHDC1 EEF1A1 EGLN3 EIF3G
EIF5A ELOVL4 ELOVL5 ELOVL6 EMID1 ERO1A FA2H FBLIM1 FGFR2 FNTA FOS FXYD3 FYRD1 GADD45G GCSH GDPD3 GLIPR1 GNPAT GOT2 H1-2 H19 HINT1 HNRNPUL1 HSP90AB1 HSPB1
IDH1 IER3 IGFBP2 IGFBP5 IL33 IL5 ITM2A KARS1 KCNN4 LAP3 LOX LSM4 MAGED1 MCM4 MCM5 MCM7 MDK MEG3 MGP MORF4L1 MT2A MTIF2 MYADM MYL9 NAA20
NAP1L1 NAXD NCALD NDUFA13 NDUFB7 NFIX NME2 NR1I4 NR4A1 NSMCE4A NUCLEOLIN NUDT21 NUTF2 OAZ1 OGN PAICS PCOLCE PEG3 PF4 PHLDA1 PICALM PLA2G4A PLAC1 PLAGL1 PNPLA8
PPIA PPIC PSMA6 PSMB4 RBBP9 REXO2 RGS2 RIN2 ROMO1 RPL10A RPL11 RPL13 RPL13A RPL18 RPL19 RPL22L1 RPL23A RPL26 RPL27A RPL3 RPL36 RPL36A RPL38 RPL39 RPL6
RPL7A RPLP0 RPLP1 RPS14 RPS2 RPS23 RPS25 RPS27A RPS27L RPS28 RPS29 RPS6KA1 RPS7 RPSA SAA1 SAA2 SAA3P SELENOP SERPINE1 SERPINH1 SFMBT2 SLC12A2 SLC25A4 SLC29A1 SLC38A1
SLPI SMIM14 SNRPE SNX17 SPARC SREBF1 SUB1 TAGLN TCEAL8 TFPI2 THBS1 TMED3 TMEM184C TMEM223 TMSB4X TOMM20 TPM1 TPM2 TPT1 TRAM1 TSPAN13 TUBA1A TXNIP UBA52 UCP2
VCP VDAC3 WFDC2
